# demecarium bromide-1781

Organism: Homo sapiens
Source: Enrichr library Old CMAP
Set type: genes differentially expressed after treatment with a drug or compound
Resource: http://www.broadinstitute.org/cmap/

Up-regulated or higher (100):
- ADA2 (adenosine deaminase 2)
- ADAMTS13 (ADAM metallopeptidase with thrombospondin type 1 motif 13)
- AFF1 (ALF transcription elongation factor 1)
- AIF1 (allograft inflammatory factor 1)
- AMFR (autocrine motility factor receptor)
- ANTKMT (adenine nucleotide translocase lysine methyltransferase)
- APOM (apolipoprotein M)
- ASB13 (ankyrin repeat and SOCS box containing 13)
- ASPH (aspartate beta-hydroxylase)
- ATF6B (activating transcription factor 6 beta)
- BBX (BBX high mobility group box domain containing)
- BICD1 (BICD cargo adaptor 1)
- BTD (biotinidase)
- C8B (complement C8 beta chain)
- CBL (Cbl proto-oncogene)
- CCZ1 (CCZ1 vacuolar protein trafficking and biogenesis associated)
- CD34 (CD34 molecule)
- CXCR3 (C-X-C motif chemokine receptor 3)
- CYP2A6 (cytochrome P450 family 2 subfamily A member 6)
- CYP2D6 (cytochrome P450 family 2 subfamily D member 6 (gene/pseudogene))
- DCAF1 (DDB1 and CUL4 associated factor 1)
- DNAJC4 (DnaJ heat shock protein family (Hsp40) member C4)
- ECE2 (endothelin converting enzyme 2)
- ECPAS (Ecm29 proteasome adaptor and scaffold)
- EFR3B (EFR3 homolog B)
- ERCC2 (ERCC excision repair 2, TFIIH core complex helicase subunit)
- FAM3A (FAM3 metabolism regulating signaling molecule A)
- FAM89B (family with sequence similarity 89 member B)
- FMOD (fibromodulin)
- FSCN3 (fascin actin-bundling protein 3)
- FZD5 (frizzled class receptor 5)
- GMPPB (GDP-mannose pyrophosphorylase B)
- GPATCH3 (G-patch domain containing 3)
- GPX2 (glutathione peroxidase 2)
- GRIN2B (glutamate ionotropic receptor NMDA type subunit 2B)
- GYPB (glycophorin B (MNS blood group))
- HAO2 (hydroxyacid oxidase 2)
- HNF1B (HNF1 homeobox B)
- ITGB5 (integrin subunit beta 5)
- JRKL (JRK like)
- KLF3 (KLF transcription factor 3)
- KRT38 (keratin 38)
- KSR1 (kinase suppressor of ras 1)
- LAD1 (ladinin 1)
- LAX1 (lymphocyte transmembrane adaptor 1)
- LOC285830
- MLC1 (modulator of VRAC current 1)
- MRPS18B (mitochondrial ribosomal protein S18B)
- MTG1 (mitochondrial ribosome associated GTPase 1)
- MUC1 (mucin 1, cell surface associated)
- MYCBP (MYC binding protein)
- NCOA3 (nuclear receptor coactivator 3)
- NPTXR (neuronal pentraxin receptor)
- NTNG1 (netrin G1)
- OGDH (oxoglutarate dehydrogenase)
- OGG1 (8-oxoguanine DNA glycosylase)
- OTULINL (OTU deubiquitinase with linear linkage specificity like)
- PADI2 (peptidyl arginine deiminase 2)
- PCGF2 (polycomb group ring finger 2)
- PHKA2 (phosphorylase kinase regulatory subunit alpha 2)
- PIK3IP1 (phosphoinositide-3-kinase interacting protein 1)
- PILRB (paired immunoglobin like type 2 receptor beta)
- PKNOX2 (PBX/knotted 1 homeobox 2)
- PLPPR2 (phospholipid phosphatase related 2)
- POMT1 (protein O-mannosyltransferase 1)
- PPP3R1 (protein phosphatase 3 regulatory subunit B, alpha)
- PRKAB1 (protein kinase AMP-activated non-catalytic subunit beta 1)
- PRRG2 (proline rich and Gla domain 2)
- PSD4 (pleckstrin and Sec7 domain containing 4)
- PSIP1 (PC4 and SRSF1 interacting protein 1)
- PTPN18 (protein tyrosine phosphatase non-receptor type 18)
- RAB22A (RAB22A, member RAS oncogene family)
- RBKS (ribokinase)
- RBMS3 (RNA binding motif single stranded interacting protein 3)
- RCE1 (Ras converting CAAX endopeptidase 1)
- RETREG2 (reticulophagy regulator family member 2)
- RNASE3 (ribonuclease A family member 3)
- RNASEL (ribonuclease L)
- SEMA4F (ssemaphorin 4F)
- SLC11A1 (solute carrier family 11 member 1)
- SMAD3 (SMAD family member 3)
- SMG5 (SMG5 nonsense mediated mRNA decay factor)
- SNAPC4 (small nuclear RNA activating complex polypeptide 4)
- SOD2 (superoxide dismutase 2)
- STOM (stomatin)
- STRN (striatin)
- SUGP2 (SURP and G-patch domain containing 2)
- TAP2 (transporter 2, ATP binding cassette subfamily B member)
- TBX2 (T-box transcription factor 2)
- TFDP2 (transcription factor Dp-2)
- TNFRSF21 (TNF receptor superfamily member 21)
- TPR (translocated promoter region, nuclear basket protein)
- TRIL (TLR4 interactor with leucine rich repeats)
- TRMO (tRNA methyltransferase O)
- URM1 (ubiquitin related modifier 1)
- VPS26C (VPS26 endosomal protein sorting factor C)
- YIPF4 (Yip1 domain family member 4)
- YWHAE (tyrosine 3-monooxygenase/tryptophan 5-monooxygenase activation protein epsilon)
- ZBTB20 (zinc finger and BTB domain containing 20)
- ZNF318 (zinc finger protein 318)

Down-regulated or lower (100):
- PNRC1 (proline rich nuclear receptor coactivator 1)
- NDUFAF3 (NADH:ubiquinone oxidoreductase complex assembly factor 3)
- DMTF1 (cyclin D binding myb like transcription factor 1)
- PMM1 (phosphomannomutase 1)
- NUP93 (nucleoporin 93)
- PDZD7 (PDZ domain containing 7)
- FTSJ3 (FtsJ RNA 2'-O-methyltransferase 3)
- MXRA8 (matrix remodeling associated 8)
- FBXO31 (F-box protein 31)
- MPDU1 (mannose-P-dolichol utilization defect 1)
- ORC3 (origin recognition complex subunit 3)
- TBL3 (transducin beta like 3)
- C3 (complement C3)
- FAM222B (family with sequence similarity 222 member B)
- MYBBP1A (MYB binding protein 1a)
- DEXI (Dexi homolog)
- SLCO4A1 (solute carrier organic anion transporter family member 4A1)
- GRB2 (growth factor receptor bound protein 2)
- RPL39L (ribosomal protein L39 like)
- PPCDC (phosphopantothenoylcysteine decarboxylase)
- H2BC12L (H2B clustered histone 12 like)
- CBR1 (carbonyl reductase 1)
- ZNF250 (zinc finger protein 250)
- ZC4H2 (zinc finger C4H2-type containing)
- TENT5A (terminal nucleotidyltransferase 5A)
- CFAP74 (cilia and flagella associated protein 74)
- SLC29A3 (solute carrier family 29 member 3)
- TSPYL2 (TSPY like 2)
- NME3 (NME/NM23 nucleoside diphosphate kinase 3)
- EDEM2 (ER degradation enhancing alpha-mannosidase like protein 2)
- ALPK1 (alpha kinase 1)
- KIF22 (kinesin family member 22)
- RAB4B (RAB4B, member RAS oncogene family)
- GPR21 (G protein-coupled receptor 21)
- FANCF (FA complementation group F)
- CPOX (coproporphyrinogen oxidase)
- SDF2L1 (stromal cell derived factor 2 like 1)
- ANXA2P2 (annexin A2 pseudogene 2)
- NFKBIL1 (NFKB inhibitor like 1)
- BRIP1 (BRCA1 interacting DNA helicase 1)
- WDR13 (WD repeat domain 13)
- WDR82 (WD repeat domain 82)
- C1orf216 (chromosome 1 open reading frame 216)
- KIAA0894
- ANKFY1 (ankyrin repeat and FYVE domain containing 1)
- ASAP1-IT1 (ASAP1 intronic transcript 1)
- RBM14 (RNA binding motif protein 14)
- SLC5A6 (solute carrier family 5 member 6)
- LOC80054
- DIXDC1 (DIX domain containing 1)
- RNF123 (ring finger protein 123)
- KLRG1 (killer cell lectin like receptor G1)
- NIPAL2 (NIPA like domain containing 2)
- TAOK1 (TAO kinase 1)
- GADD45A (growth arrest and DNA damage inducible alpha)
- FURIN (furin, paired basic amino acid cleaving enzyme)
- CHMP1A (charged multivesicular body protein 1A)
- DERL2 (derlin 2)
- KDM5C (lysine demethylase 5C)
- SIGLEC15 (sialic acid binding Ig like lectin 15)
- TEX264 (testis expressed 264, ER-phagy receptor)
- FPGS (folylpolyglutamate synthase)
- AP5S1 (adaptor related protein complex 5 subunit sigma 1)
- MICA (MHC class I polypeptide-related sequence A)
- WFS1 (wolframin ER transmembrane glycoprotein)
- ENTREP3 (endosomal transmembrane epsin interactor 3)
- ZEB2 (zinc finger E-box binding homeobox 2)
- ZNF268 (zinc finger protein 268)
- PIP4K2C (phosphatidylinositol-5-phosphate 4-kinase type 2 gamma)
- ERP29 (endoplasmic reticulum protein 29)
- MEA1 (male-enhanced antigen 1)
- NECTIN2 (nectin cell adhesion molecule 2)
- USP20 (ubiquitin specific peptidase 20)
- SNX10 (sorting nexin 10)
- SPON2 (spondin 2)
- GMEB1 (glucocorticoid modulatory element binding protein 1)
- MGRN1 (mahogunin ring finger 1)
- CRIPT (CXXC repeat containing interactor of PDZ3 domain)
- GORASP1 (golgi reassembly stacking protein 1)
- YJU2B (YJU2 splicing factor homolog B)
- CHST2 (carbohydrate sulfotransferase 2)
- DAP (death associated protein)
- STAG3 (STAG3 cohesin complex component)
- PTGES2 (prostaglandin E synthase 2)
- CD9 (CD9 molecule)
- MAGOHB (mago homolog B, exon junction complex subunit)
- ZMAT5 (zinc finger matrin-type 5)
- CETN1 (centrin 1)
- STN1 (STN1 subunit of CST complex)
- EMP3 (epithelial membrane protein 3 (MAM blood group))
- NOC2L (NOC2 like nucleolar associated transcriptional repressor)
- ZSCAN26 (zinc finger and SCAN domain containing 26)
- SLC15A3 (solute carrier family 15 member 3)
- FLCN (folliculin)
- CDCP1 (CUB domain containing protein 1)
- PANX1 (pannexin 1)
- RNPEPL1 (arginyl aminopeptidase like 1)
- C1QTNF1 (C1q and TNF related 1)
- GATB (glutamyl-tRNA amidotransferase subunit B)
- AUP1 (AUP1 lipid droplet regulating VLDL assembly factor)
